Set: CA-72-UL91_0.1uM
Species: Homo sapiens
Database: Harmonizome dataset NIBR DRUG-seq U2OS MoA Box Gene Expression Profiles
Description: Dose=0.1uM, Z-Asp-CH2-DCB, Caspase 1 (IL-1beta Converting Enzyme) Inhibitors targeting CASP1 (Novartis, 9911778)
Link: https://pubchem.ncbi.nlm.nih.gov/compound/9911778
Set type: drug perturbation
Association: gene-drug perturbation associations by differential expression of gene following drug perturbation
Measurement: gene expression by RNA-seq

Increased expression (8):
- COX7C (cytochrome c oxidase subunit 7C)
- RPS28 (ribosomal protein S28)
- KRT81 (keratin 81)
- RPS2 (ribosomal protein S2)
- NONO (non-POU domain containing octamer binding)
- RPL27A (ribosomal protein L27a)
- MRPL37 (mitochondrial ribosomal protein L37)
- FBXW5 (F-box and WD repeat domain containing 5)

Decreased expression (2):
SLC66A2 MEPCE
